Set: LJP005 A549 24H-CYT387-10
Species: Homo sapiens
Database: Enrichr library LINCS L1000 Chem Pert
Set type: genes differentially expressed after treatment with a drug or compound
Resource: https://clue.io/

Up-regulated or higher (111):
- ABCC5 (ATP binding cassette subfamily C member 5)
- ACSL1 (acyl-CoA synthetase long chain family member 1)
- ADIRF (adipogenesis regulatory factor)
- AQP1 (aquaporin 1 (Colton blood group))
- ATP6V1D (ATPase H+ transporting V1 subunit D)
- ATP8A1 (ATPase phospholipid transporting 8A1)
- BDH1 (3-hydroxybutyrate dehydrogenase 1)
- C1QTNF3 (C1q and TNF related 3)
- CCL8 (C-C motif chemokine ligand 8)
- CCN3 (cellular communication network factor 3)
- CD200 (CD200 molecule)
- CD36 (CD36 molecule (CD36 blood group))
- CEP15 (centrosomal protein 15)
- CHST2 (carbohydrate sulfotransferase 2)
- CLDN7 (claudin 7)
- COL11A1 (collagen type XI alpha 1 chain)
- CST1 (cystatin SN)
- CTSK (cathepsin K)
- CX3CR1 (C-X3-C motif chemokine receptor 1)
- CYFIP2 (cytoplasmic FMR1 interacting protein 2)
- DACT1 (dishevelled binding antagonist of beta catenin 1)
- DCN (decorin)
- DNAJC15 (DnaJ heat shock protein family (Hsp40) member C15)
- DNTT (DNA nucleotidylexotransferase)
- DUSP2 (dual specificity phosphatase 2)
- EGFL6 (EGF like domain multiple 6)
- EGR1 (early growth response 1)
- EGR2 (early growth response 2)
- EGR3 (early growth response 3)
- ERAP2 (endoplasmic reticulum aminopeptidase 2)
- FAP (fibroblast activation protein alpha)
- FCMR (Fc mu receptor)
- FCN1 (ficolin 1)
- FKBP11 (FKBP prolyl isomerase 11)
- FMO1 (flavin containing dimethylaniline monoxygenase 1)
- FOXO1 (forkhead box O1)
- GNLY (granulysin)
- GPER1 (G protein-coupled estrogen receptor 1)
- GPM6B (glycoprotein M6B)
- GSTM3 (glutathione S-transferase mu 3)
- GYG2 (glycogenin 2)
- GZMB (granzyme B)
- GZMH (granzyme H)
- HMGCS2 (3-hydroxy-3-methylglutaryl-CoA synthase 2)
- IFIT1 (interferon induced protein with tetratricopeptide repeats 1)
- IFITM1 (interferon induced transmembrane protein 1)
- IGHD (immunoglobulin heavy constant delta)
- IGHM (immunoglobulin heavy constant mu)
- IKZF1 (IKAROS family zinc finger 1)
- ISG15 (ISG15 ubiquitin like modifier)
- ITK (IL2 inducible T cell kinase)
- JADE2 (jade family PHD finger 2)
- KLRK1 (killer cell lectin like receptor K1)
- LCK (LCK proto-oncogene, Src family tyrosine kinase)
- LEF1 (lymphoid enhancer binding factor 1)
- LOX (lysyl oxidase)
- LPIN1 (lipin 1)
- MAN1A1 (mannosidase alpha class 1A member 1)
- MAP3K5 (mitogen-activated protein kinase kinase kinase 5)
- MAPK13 (mitogen-activated protein kinase 13)
- MAPKAPK2 (MAPK activated protein kinase 2)
- MME (membrane metalloendopeptidase)
- MTF2 (metal response element binding transcription factor 2)
- MTSS1 (MTSS I-BAR domain containing 1)
- MX1 (MX dynamin like GTPase 1)
- MYH10 (myosin heavy chain 10)
- NAP1L3 (nucleosome assembly protein 1 like 3)
- NID2 (nidogen 2)
- NPY1R (neuropeptide Y receptor Y1)
- NR3C1 (nuclear receptor subfamily 3 group C member 1)
- OAS1 (2'-5'-oligoadenylate synthetase 1)
- OAS2 (2'-5'-oligoadenylate synthetase 2)
- PCSK1 (proprotein convertase subtilisin/kexin type 1)
- PDE4DIP (phosphodiesterase 4D interacting protein)
- PDE8B (phosphodiesterase 8B)
- PHACTR1 (phosphatase and actin regulator 1)
- PIK3R1 (phosphoinositide-3-kinase regulatory subunit 1)
- PLXNC1 (plexin C1)
- PRF1 (perforin 1)
- PRKCH (protein kinase C eta)
- PRKCZ (protein kinase C zeta)
- RABGAP1L (RAB GTPase activating protein 1 like)
- RCAN1 (regulator of calcineurin 1)
- RCAN2 (regulator of calcineurin 2)
- RCBTB1 (RCC1 and BTB domain containing protein 1)
- RNF128 (ring finger protein 128)
- RSAD2 (radical S-adenosyl methionine domain containing 2)
- SATB1 (SATB homeobox 1)
- SCUBE2 (signal peptide, CUB domain and EGF like domain containing 2)
- SELL (selectin L)
- SERPINA1 (serpin family A member 1)
- SERPINI1 (serpin family I member 1)
- SFRP4 (secreted frizzled related protein 4)
- SORBS1 (sorbin and SH3 domain containing 1)
- SORL1 (sortilin related receptor 1)
- SRPX (sushi repeat containing protein X-linked)
- STK10 (serine/threonine kinase 10)
- SYNGR3 (synaptogyrin 3)
- TARP (TCR gamma alternate reading frame protein)
- TDO2 (tryptophan 2,3-dioxygenase)
- TGFBR3 (transforming growth factor beta receptor 3)
- THBS4 (thrombospondin 4)
- TIAM1 (TIAM Rac1 associated GEF 1)
- TLR4 (toll like receptor 4)
- TRAC (T cell receptor alpha constant)
- TRD (T cell receptor delta locus)
- TXNIP (thioredoxin interacting protein)
- UGT2B15 (UDP glucuronosyltransferase family 2 member B15)
- UGT2B28 (UDP glucuronosyltransferase family 2 member B28)
- XYLT1 (xylosyltransferase 1)
- ZEB2 (zinc finger E-box binding homeobox 2)

Down-regulated or lower (37):
CFB, KRT4, CCNB2, PTP4A1, MT1X, SNRPB, GALNT6, GPX1, FSCN1, TEX10, PDGFC, ZDHHC6, SRGN, EMP3, NSDHL, SGK1, CD44, AXL, FKBP1A, H4C3, RGS1, LGALS1, IGFBP7, FADS1, ADI1,
IGFBP2, ZYX, RFK, LYZ, YBX3, ACAT2, TNNT1, FEZ2, ANXA1, SQLE, SIK1, PRPF4
